LJP005 MCF10A 24H-XMD16-144-10
Homo sapiens, Enrichr library LINCS L1000 Chem Pert

Set type: genes differentially expressed after treatment with a drug or compound
Resource: https://clue.io/

Up-regulated or higher (174):
ABCC5, ACKR3, ADGRG2, ADGRL1, AKAP13, AKAP8L, AKR1B10, ALDH2, ALDOC, AOPEP, APOD, AQP1, ARG2, ASMTL, ATP1B3, ATP6AP1, BBLN, BCAP31, BNIP3L, BTG1, C2CD2L, CARMIL1, CCDC85B, CCPG1, CD36,
CD59, CD9, CDK19, CDKN1A, CEMIP2, CFD, CGA, CHI3L1, CKB, CLDN10, CLDN5, CPD, CPE, CRABP2, CRISPLD2, CSGALNACT1, CST1, CTSB, CYFIP2, DAG1, DNAJC6, DSP, EEF1A2, EFNA1, EPAS1,
EPPK1, EZR, F11R, FABP4, FAM50A, FBXO2, FNBP1, FOXO3, FUCA1, G6PD, GAA, GABARAPL1, GLRX, GM2A, GOLGB1, GSN, GSTM3, H1-2, H2AC25, H2AC6, H2BC12, H2BC12L, H2BC21, H2BC5, H3C10,
H4C8, HBP1, HECA, HLA-E, HLA-F, HMOX1, IFI27, IFI6, IFITM1, IFNGR1, INSR, IQGAP1, ISG15, ISG20, ITGAV, JAK1, KIAA0513, KIF2C, KLHL24, KRT8, LAMP2, LDOC1, LGMN, LIMCH1, LPIN1,
LRPAP1, LXN, MAGEA3, MAGED2, MAP1LC3B, MARCHF2, MEF2A, METRN, MYO6, NACC2, NEBL, NEU1, NQO1, P4HTM, PBXIP1, PDCD4, PDK3, PECAM1, PEG10, PEX11A, PHF20, PIK3IP1, PIK3R3, PINK1, PLCG2,
PLEKHB1, PLPP3, PLVAP, PLXND1, POR, PRAF2, PRKACB, PRKAR2B, REEP1, RPS4Y1, RRAGC, RSRP1, RUNX3, S100P, SAT1, SCPEP1, SELENBP1, SELENOP, SERPINI1, SLC12A2, SLC25A4, SLC6A8, SORT1, SOX9, SPINK2,
SPINT2, SPTSSA, SQSTM1, SSR4, STXBP1, SULT1A1, TCIM, TM7SF2, TMEM135, TMEM187, TMEM45A, TMEM59, TMT1A, TPD52L1, TRPS1, TSC22D1, TSC22D3, TST, UCP2, VAMP7, WDR45, WDTC1, WIPI1, YPEL5

Down-regulated or lower (145):
- ANXA2 (annexin A2)
- STEAP1 (STEAP family member 1)
- IL1A (interleukin 1 alpha)
- EXOSC8 (exosome component 8)
- NPM3 (nucleophosmin/nucleoplasmin 3)
- WT1 (WT1 transcription factor)
- HSPD1 (heat shock protein family D (Hsp60) member 1)
- PA2G4 (proliferation-associated 2G4)
- TSPAN4 (tetraspanin 4)
- ABCE1 (ATP binding cassette subfamily E member 1)
- FEN1 (flap structure-specific endonuclease 1)
- GALNT3 (polypeptide N-acetylgalactosaminyltransferase 3)
- CDC25A (cell division cycle 25A)
- SOX4 (SRY-box transcription factor 4)
- BCHE (butyrylcholinesterase)
- F3 (coagulation factor III, tissue factor)
- PARP2 (poly(ADP-ribose) polymerase 2)
- ZNF22 (zinc finger protein 22)
- THBS1 (thrombospondin 1)
- GINS2 (GINS complex subunit 2)
- EMG1 (EMG1 N1-specific pseudouridine methyltransferase)
- RAD51 (RAD51 recombinase)
- EIF1AX (eukaryotic translation initiation factor 1A X-linked)
- SRSF3 (serine and arginine rich splicing factor 3)
- MELK (maternal embryonic leucine zipper kinase)
- LMNB1 (lamin B1)
- IGFBP2 (insulin like growth factor binding protein 2)
- MLLT11 (MLLT11 transcription factor 7 cofactor)
- CAPN2 (calpain 2)
- IPO5 (importin 5)
- ADRB2 (adrenoceptor beta 2)
- TRIP6 (thyroid hormone receptor interactor 6)
- MCM5 (minichromosome maintenance complex component 5)
- PAICS (phosphoribosylaminoimidazole carboxylase and phosphoribosylaminoimidazolesuccinocarboxamide synthase)
- FKBP11 (FKBP prolyl isomerase 11)
- CRYZ (crystallin zeta)
- IL1RN (interleukin 1 receptor antagonist)
- SNRPE (small nuclear ribonucleoprotein polypeptide E)
- SEH1L (SEH1 like nucleoporin)
- CDCA4 (cell division cycle associated 4)
- POLE2 (DNA polymerase epsilon 2, accessory subunit)
- IPO7 (importin 7)
- DTL (denticleless E3 ubiquitin protein ligase adapter)
- PLSCR1 (phospholipid scramblase 1)
- SERPINB2 (serpin family B member 2)
- GSTO1 (glutathione S-transferase omega 1)
- TUBB (tubulin beta class I)
- IGFBP7 (insulin like growth factor binding protein 7)
- RFC3 (replication factor C subunit 3)
- NOP16 (NOP16 nucleolar protein)
- IL1B (interleukin 1 beta)
- PDSS1 (decaprenyl diphosphate synthase subunit 1)
- DPYD (dihydropyrimidine dehydrogenase)
- ANPEP (alanyl aminopeptidase, membrane)
- SNAI2 (snail family transcriptional repressor 2)
- TYMS (thymidylate synthetase)
- MAPK13 (mitogen-activated protein kinase 13)
- DDX39A (DExD-box helicase 39A)
- HMGA2 (high mobility group AT-hook 2)
- RRP15 (ribosomal RNA processing 15 homolog)
- CXCL8 (C-X-C motif chemokine ligand 8)
- NAV3 (neuron navigator 3)
- CCN1 (cellular communication network factor 1)
- MTHFD1 (methylenetetrahydrofolate dehydrogenase, cyclohydrolase and formyltetrahydrofolate synthetase 1)
- MRPL15 (mitochondrial ribosomal protein L15)
- ALDH1A3 (aldehyde dehydrogenase 1 family member A3)
- PLAC8 (placenta associated 8)
- TIPIN (TIMELESS interacting protein)
- ENO1 (enolase 1)
- MCM2 (minichromosome maintenance complex component 2)
- GBP1 (guanylate binding protein 1)
- JADE2 (jade family PHD finger 2)
- CACYBP (calcyclin binding protein)
- TGFBI (transforming growth factor beta induced)
- LSM6 (LSM6 homolog, U6 small nuclear RNA and mRNA degradation associated)
- PRKCA (protein kinase C alpha)
- CCT2 (chaperonin containing TCP1 subunit 2)
- TCERG1 (transcription elongation regulator 1)
- ANXA1 (annexin A1)
- MCM4 (minichromosome maintenance complex component 4)
- WNT5A (Wnt family member 5A)
- EREG (epiregulin)
- CDC6 (cell division cycle 6)
- AKAP12 (A-kinase anchoring protein 12)
- HSPA8 (heat shock protein family A (Hsp70) member 8)
- ZWINT (ZW10 interacting kinetochore protein)
- PRPS2 (phosphoribosyl pyrophosphate synthetase 2)
- TAGLN2 (transgelin 2)
- PTGER2 (prostaglandin E receptor 2)
- NIBAN1 (niban apoptosis regulator 1)
- MAD2L1 (mitotic arrest deficient 2 like 1)
- PLAT (plasminogen activator, tissue type)
- POLR1G (RNA polymerase I subunit G)
- KLK10 (kallikrein related peptidase 10)
- SNRPD1 (small nuclear ribonucleoprotein D1 polypeptide)
- TFPI2 (tissue factor pathway inhibitor 2)
- FOSL1 (FOS like 1, AP-1 transcription factor subunit)
- RRM1 (ribonucleotide reductase catalytic subunit M1)
- XBP1 (X-box binding protein 1)
- MRPL12 (mitochondrial ribosomal protein L12)
- DCK (deoxycytidine kinase)
- AOX1 (aldehyde oxidase 1)
- PFAS (phosphoribosylformylglycinamidine synthase)
- NOC3L (NOC3 like DNA replication regulator)
- NOL11 (nucleolar protein 11)
- IFRD2 (interferon related developmental regulator 2)
- MYC (MYC proto-oncogene, bHLH transcription factor)
- INHBA (inhibin subunit beta A)
- UPP1 (uridine phosphorylase 1)
- ECI2 (enoyl-CoA delta isomerase 2)
- PRMT1 (protein arginine methyltransferase 1)
- GINS1 (GINS complex subunit 1)
- CLEC2B (C-type lectin domain family 2 member B)
- DEK (DEK proto-oncogene)
- MCM6 (minichromosome maintenance complex component 6)
- ANP32E (acidic nuclear phosphoprotein 32 family member E)
- FAS (Fas cell surface death receptor)
- G3BP1 (G3BP stress granule assembly factor 1)
- COL4A2 (collagen type IV alpha 2 chain)
- TPM1 (tropomyosin 1)
- CALD1 (caldesmon 1)
- LTF (lactotransferrin)
- PPIF (peptidylprolyl isomerase F)
- SPRY2 (sprouty RTK signaling antagonist 2)
- PUM3 (pumilio RNA binding family member 3)
- TRAM1 (translocation associated membrane protein 1)
- MAK16 (MAK16 homolog)
- CCND2 (cyclin D2)
- NT5E (5'-nucleotidase ecto)
- VIM (vimentin)
- EIF4EBP1 (eukaryotic translation initiation factor 4E binding protein 1)
- PLXNA2 (plexin A2)
- CDK4 (cyclin dependent kinase 4)
- CDH2 (cadherin 2)
- ERAP2 (endoplasmic reticulum aminopeptidase 2)
- TUBB6 (tubulin beta 6 class V)
- CXCL3 (C-X-C motif chemokine ligand 3)
- MRTO4 (MRT4 homolog, ribosome maturation factor)
- SERPINE1 (serpin family E member 1)
- G0S2 (G0/G1 switch 2)
- HPRT1 (hypoxanthine phosphoribosyltransferase 1)
- SERPINA1 (serpin family A member 1)
- FBL (fibrillarin rRNA 2'-O-methyltransferase)
- CSE1L (chromosome segregation 1 like)
- SMS (spermine synthase)
